# CRCGN016_MCF10A.TP53.M_24H:F15

Organism: Homo sapiens
Source: Harmonizome dataset Carcinogenome Chemical Perturbation Carcinogenicity Signatures
Set type: small molecule perturbation
Association: gene-small molecule perturbation associations by differential expression of gene following small molecule perturbation
Measurement: gene expression by L1000 assay

thiram 11.11 um perturbation at 24 h in MCF10A.TP53.M (Carcinogenome)

Increased expression (17):
TOMM34, RPL39L, IL1B, SNX11, OXSR1, EAPP, ACAA1, AGR2, EML3, IDE, ST3GAL5, TIMM17B, TGFBR2, INPP4B, ICAM3, CLNS1A, PKN1

Decreased expression (16):
- G3BP1 (G3BP stress granule assembly factor 1)
- ANKRD10 (ankyrin repeat domain 10)
- SLC7A5 (solute carrier family 7 member 5)
- CNDP2 (carnosine dipeptidase 2)
- DYNLT3 (dynein light chain Tctex-type 3)
- DNAJA3 (DnaJ heat shock protein family (Hsp40) member A3)
- KIF14 (kinesin family member 14)
- ENOPH1 (enolase-phosphatase 1)
- ELAC2 (elaC ribonuclease Z 2)
- ZMYM2 (zinc finger MYM-type containing 2)
- AP1AR (adaptor related protein complex 1 associated regulatory protein)
- WASHC4 (WASH complex subunit 4)
- GRN (granulin precursor)
- CPA1 (carboxypeptidase A1)
- DRAM1 (DNA damage regulated autophagy modulator 1)
- SLCO4A1 (solute carrier organic anion transporter family member 4A1)
